# ISX

Organism: Homo sapiens
Source: Harmonizome dataset CM4AI KOLF21J CRISPRi Gene Perturbation Atlas
Set type: gene perturbation
Association: gene-gene perturbation associations by differential expression of gene A following perturbation of gene B
Measurement: gene expression by RNA-seq

intestine-specific homeobox. Homeobox genes encode DNA-binding proteins, many of which are thought to be involved in early embryonic development. Homeobox genes encode a DNA-binding domain of 60 to 63 amino acids referred to as the homeodomain. This gene is a member of the RAXLX homeobox gene family. [provided by RefSeq, Jul 2008] (NCBI Entrez Gene Database, 91464)

Increased expression (209):
NYAP2, ADH1A, TLX2, ADAD2, TNIP3, TRIM72, FAM221B, BIRC3, CA3, GFAP, SLC16A8, GRXCR2, MYO7B, FGF23, MS4A4E, SLC16A11, FABP1, CRB1, CELA3B, HGF, GSG1, MS4A15, ITIH4, SERTM1, NR4A2,
ARSH, SMCO3, DHRS9, CD22, CD38, CHRNB3, GSTT2, IKZF3, SLC28A3, KCNE4, LGR6, B3GNT3, AVP, BMP5, MYO1G, UBE2NL, NEUROD4, CATSPERT, SPATS1, ZNF728, KY, AVPR1A, CLDN14, AANAT, AMY1A,
FMO3, IRAG2, STING1, ANKRD40CL, CATSPERH, EXOC1L, ADAMTSL4-AS2, CHD9NB, ACP7, INSYN2B, TERB1, AJM1, IFIT1B, GRAP, SCN10A, DSG1, TNFRSF19, CFAP99, PCDHA7, CAPN11, PTTG2, ZACN, ARMS2, CDKN2A, NR0B1,
IMPG1, MAGIX, ABCA9, SDR16C5, SYT15, CSF1, GPR83, ABHD15, RASL10A, GPR171, CFB, CALR3, PTPN22, COL17A1, PCDHGA7, NLRP14, MAB21L2, MAMLD1, CREG2, NPFFR1, CALHM1, LRRIQ3, SMIM23, ANKRD63, CLRN1,
AQP7, RGSL1, ITGB2, ITGB3, CCDC170, GOLGA8K, SMPD1, EOMES, C10orf105, ARHGAP40, GPRC6A, NYX, LRRC25, DCN, MOG, BCL2L15, B4GALNT1, SCNN1D, TF, FATE1, GAL3ST2, DEFB119, ANKRD62, FGF10, LAMP3,
TGM1, FBXO39, CETP, SNTN, GRAPL, LY6G5C, ALLC, SOX14, BPIFC, PPP1R3D, HSF4, TRIM29, PKP3, HHAT, PYGB, CENPO, PCYT2, CHEK2, TMC5, SEL1L2, FBXL22, ZNF214, SAXO4, HSF5, OR1F1,
C5AR2, TGFB3, KCNK10, TMEM171, RP1L1, IFIH1, CCDC124, DHTKD1, ABCC4, NES, CNNM4, SCN5A, TMEM200A, TSEN54, TTLL9, PPP1R14C, GDPD3, ZNF460, IGSF6, AMY2B, PM20D1, PI4K2A, LNX2, ADRA2B, STRIT1,
GFY, TNFRSF8, YARS1, NBAS, YIPF4, CHRDL2, PTEN, SOBP, TOP1MT, BCAS4, APOOL, GALNT6, IRF2BP1, DNAH17, RALGAPB, XXYLT1, DYNLL2, ZNF138, RBPMS, CAD, SCARA3, MCM5, CAMTA1, NDC80, MCM3AP,
FXR1, TMEM158, ADCY1, SGO2, GRIA4, CAPS2, CXADR, ZNF83, BBIP1

Decreased expression (84):
- CPN1 (carboxypeptidase N subunit 1)
- RAB3IL1 (RAB3A interacting protein like 1)
- PCDHA4 (protocadherin alpha 4)
- LTB4R (leukotriene B4 receptor)
- C1orf116 (chromosome 1 open reading frame 116)
- GLIS1 (GLIS family zinc finger 1)
- PRPH2 (peripherin 2)
- ICOSLG (inducible T cell costimulator ligand)
- LCN10 (lipocalin 10)
- KRTAP13-4 (keratin associated protein 13-4)
- GPR162 (G protein-coupled receptor 162)
- GLT6D1 (glycosyltransferase 6 domain containing 1)
- CD8B (CD8 subunit beta)
- MFNG (MFNG O-fucosylpeptide 3-beta-N-acetylglucosaminyltransferase)
- CTRL (chymotrypsin like)
- NLRP10 (NLR family pyrin domain containing 10)
- MUC20 (mucin 20, cell surface associated)
- SPON2 (spondin 2)
- PROB1 (proline rich basic protein 1)
- CACNA2D4 (calcium voltage-gated channel auxiliary subunit alpha2delta 4)
- NDRG1 (N-myc downstream regulated 1)
- MEP1B (meprin A subunit beta)
- PNLIPRP2 (pancreatic lipase related protein 2 (gene/pseudogene))
- FIMP1 (fertilization-influencing membrane protein 1)
- SH3TC2 (SH3 domain and tetratricopeptide repeats 2)
- CNGB1 (cyclic nucleotide gated channel subunit beta 1)
- DNAI7 (dynein axonemal intermediate chain 7)
- LHX8 (LIM homeobox 8)
- TNFRSF1B (TNF receptor superfamily member 1B)
- IFI27 (interferon alpha inducible protein 27)
- CCDC184 (coiled-coil domain containing 184)
- DRD3 (dopamine receptor D3)
- ANKRD65 (ankyrin repeat domain 65)
- DGCR6 (DiGeorge syndrome critical region gene 6)
- ARHGDIG (Rho GDP dissociation inhibitor gamma)
- ACOT1 (acyl-CoA thioesterase 1)
- RNASE4 (ribonuclease A family member 4)
- SP1 (Sp1 transcription factor)
- VEGFC (vascular endothelial growth factor C)
- SLFNL1 (schlafen like 1)
- CHP2 (calcineurin like EF-hand protein 2)
- SLC41A3 (solute carrier family 41 member 3)
- GPRASP2 (G protein-coupled receptor associated sorting protein 2)
- CLDN3 (claudin 3)
- MROH9 (maestro heat like repeat family member 9)
- ESRRB (estrogen related receptor beta)
- MADD (MAP kinase activating death domain)
- SLC75A1 (solute carrier family 75 member 1)
- TBC1D8B (TBC1 domain family member 8B)
- MAF1 (MAF1 negative regulator of RNA polymerase III)
- SLC29A2 (solute carrier family 29 member 2)
- CLGN (calmegin)
- CPEB3 (cytoplasmic polyadenylation element binding protein 3)
- MAN2A2 (mannosidase alpha class 2A member 2)
- MAPK14 (mitogen-activated protein kinase 14)
- POLR2A (RNA polymerase II subunit A)
- ANKRD27 (ankyrin repeat domain 27)
- GPR34 (G protein-coupled receptor 34)
- EFEMP2 (EGF-like fibulin extracellular matrix protein 2)
- C19orf85 (chromosome 19 open reading frame 85)
- NME5 (NME/NM23 family member 5)
- BTBD2 (BTB domain containing 2)
- ZNF442 (zinc finger protein 442)
- DAG1 (dystroglycan 1)
- CALB2 (calbindin 2)
- ZNF233 (zinc finger protein 233)
- PCGF1 (polycomb group ring finger 1)
- CHMP1B (charged multivesicular body protein 1B)
- SLC35A2 (solute carrier family 35 member A2)
- BNIP1 (BCL2 interacting protein 1)
- HPDL (4-hydroxyphenylpyruvate dioxygenase like)
- ANAPC2 (anaphase promoting complex subunit 2)
- TBC1D9 (TBC1 domain family member 9)
- UBQLN1 (ubiquilin 1)
- HK2 (hexokinase 2)
- JAK2 (Janus kinase 2)
- EVI2B (ecotropic viral integration site 2B)
- XKR9 (XK related 9)
- SYNGR3 (synaptogyrin 3)
- LRCH1 (leucine rich repeats and calponin homology domain containing 1)
- STPG1 (sperm tail PG-rich repeat containing 1)
- TSSC4 (tumor suppressing subtransferable candidate 4)
- GIPC2 (GIPC PDZ domain containing family member 2)
- TMEM131 (transmembrane protein 131)
